Genes Down-Regulated In Endothelial Cells Of R6/2 Vs WT PMID32681824
Homo sapiens, Enrichr library HDSigDB Human 2021

Study: PMID:32681824
Set type: gene signatures collected for Huntington's disease research
Resource: https://www.hdinhd.org/

Genes (181):
ABCC4 ADAM23 ADCY5 AFDN AKAP6 AKAP8L ALAS1 ANKS1B APLP2 APOE AREL1 ARHGAP31 ARHGEF2 ARHGEF28 ARL15 ASXL2 ATP2A2 ATP2B1 ATXN1 ATXN7L1 AUTS2 BRI3 BSG CACNA1A CACNA1E
CACNB2 CADM1 CAMK2N1 CAMK4 CBFA2T3 CCDC12 CELF2 CFH CKB CNTN4 CNTN5 CPD CSPP1 CST3 DBP DCC DDX17 DENND1A DESI2 ECI2 EFR3B ELP4 EPN2 ESYT2 FILIP1
FOXP1 GABRD GCNT2 GHITM GLUL GMDS GNB1 GPCPD1 GPM6B GPR146 GPR88 H3-3A H3-5 HEXA HIPK3 HMCN1 HMOX2 HNRNPDL HRAS HS6ST3 ID3 ITIH5 ITM2A KAT6A KCND2
KITLG LAPTM4A LEF1 LMO2 LRMDA MACF1 MAP1B MAP4K3 MBNL1 MBNL2 MEF2C MICU2 MT-ATP6 MT-CO1 MT-CO2 MT-CO3 MT-CYB MT-ND1 MT-ND2 MT-ND3 MT-ND4 MYL12A MYL12B MYO10 MYO1D
NBEA NEDD4L NGEF NLGN1 NPLOC4 NR1D1 NR3C2 NRG1 NRGN NXPE2 NXPE4 OSBPL9 OTUD7B PCP4 PCP4L1 PDE10A PDE7B PDGFB PDGFD PELI2 PENK PHACTR1 PI4KA PLLP PLP1
PLTP PMEPA1 PPIA PPIB PPP1R9A PPP2R3A PRDM16 PREX2 PRKG1 PSIP1 PSMA3 PTMS PTPRB PTPRM RAP1A RB1 RBFOX2 RETREG1 RGS7BP RGS9 RHOBTB1 RUNDC3B RUNX1T1 SCN4B SLCO2B1
SMG6 SPARC SPATA6 SPNS2 SSR1 ST6GALNAC3 STOX2 STRN STX3 SUCLA2 TATDN1 TBC1D5 TBK1 TCF12 THSD7A TMCO1 TMEM158 TSHZ2 TSPAN13 TSPAN7 TTC28 UBB UBC UBE2G1 UBL5
UIMC1 USP46 VPS13B WIPI2 ZC3H7A ZNF106
